# Rutin (trihydrate)_A549

Organism: Homo sapiens
Source: Harmonizome dataset Tahoe Therapeutics Tahoe 100M Perturbation Atlas
Set type: drug perturbation
Association: gene-drug perturbation associations by differential expression of gene following drug perturbation
Measurement: gene expression by RNA-seq

Rutin (trihydrate) perturbation in A549 cell line (Tahoe Therapeutics)

Increased expression (100):
SPTBN1, SMAD3, SERPINE1, FLNB, PTPRJ, SOD2, TNIP1, MYH9, FNDC3B, AKAP12, HSP90AB1, SPAG9, MCL1, GRB10, MSN, ANKRD11, ADAM17, ITGB1, PABPC1, UACA, PLEC, ARHGAP26, USP3, EEF2, DGKD,
HELZ, TRIO, PCBP2, ABTB2, NDRG1, CMIP, FMNL2, LOXL2, MDM2, GPRC5A, UBR5, HNRNPA1, FLNA, GBE1, PGK1, ERO1A, SHB, FAM107B, PLOD2, PPP1R15A, HNRNPA2B1, AKT3, NAV2, NPM1, MYO10,
PKM, NUP58, ACTN4, SEPTIN9, WAC, ENO1, PFKFB3, KDM3A, RTN4, BIRC6, DYNC1H1, MAP2K1, UBC, NRIP1, ESYT2, RPL7, GNPDA1, OGA, TOP2A, ARL5B, RB1CC1, PFKP, MYOF, MYO1B, PICALM,
NFAT5, KMT2E, KRT18, FA2H, CORO1C, ZNF292, UBE2O, RBPJ, ADAM9, UBA6, BNIP3L, EEF1G, LDHA, EIF4G2, YWHAQ, PSD3, ACLY, AUTS2, YWHAZ, XPO1, YEATS2, NBAS, GPC6, SUCO, IRAK2

Decreased expression (100):
- PAPPA (pappalysin 1)
- PHLDB2 (pleckstrin homology like domain family B member 2)
- GAPDH (glyceraldehyde-3-phosphate dehydrogenase)
- ACTG1 (actin gamma 1)
- KYNU (kynureninase)
- IGFBP4 (insulin like growth factor binding protein 4)
- OSMR (oncostatin M receptor)
- MT2A (metallothionein 2A)
- CD55 (CD55 molecule (Cromer blood group))
- TMSB10 (thymosin beta 10)
- EHBP1 (EH domain binding protein 1)
- NCOA7 (nuclear receptor coactivator 7)
- TM4SF1 (transmembrane 4 L six family member 1)
- ZBTB20 (zinc finger and BTB domain containing 20)
- VCL (vinculin)
- MT1X (metallothionein 1X)
- FTL (ferritin light chain)
- RPS6 (ribosomal protein S6)
- PITPNC1 (phosphatidylinositol transfer protein cytoplasmic 1)
- ZSWIM6 (zinc finger SWIM-type containing 6)
- SRGAP1 (SLIT-ROBO Rho GTPase activating protein 1)
- PDE4D (phosphodiesterase 4D)
- NTN4 (netrin 4)
- BPTF (bromodomain PHD finger transcription factor)
- TFPI (tissue factor pathway inhibitor)
- CYP24A1 (cytochrome P450 family 24 subfamily A member 1)
- KRT81 (keratin 81)
- RPS19 (ribosomal protein S19)
- TPT1 (tumor protein, translationally-controlled 1)
- GLIS3 (GLIS family zinc finger 3)
- RSPO3 (R-spondin 3)
- HMGA2 (high mobility group AT-hook 2)
- SP100 (SP100 nuclear body protein)
- FNDC3A (fibronectin type III domain containing 3A)
- RHCG (Rh family C glycoprotein)
- PALLD (palladin, cytoskeletal associated protein)
- ALCAM (activated leukocyte cell adhesion molecule)
- PARP14 (poly(ADP-ribose) polymerase family member 14)
- STC1 (stanniocalcin 1)
- PMP22 (peripheral myelin protein 22)
- DUSP16 (dual specificity phosphatase 16)
- FTH1 (ferritin heavy chain 1)
- SLC7A11 (solute carrier family 7 member 11)
- BICC1 (BicC family RNA binding protein 1)
- RPLP1 (ribosomal protein lateral stalk subunit P1)
- FBXL2 (F-box and leucine rich repeat protein 2)
- RAI14 (retinoic acid induced 14)
- ZC3H12C (zinc finger CCCH-type containing 12C)
- EGR1 (early growth response 1)
- MYO9A (myosin IXA)
- NABP1 (nucleic acid binding protein 1)
- TBCA (tubulin folding cofactor A)
- RAB31 (RAB31, member RAS oncogene family)
- RPL12 (ribosomal protein L12)
- ASTN2 (astrotactin 2)
- DCBLD2 (discoidin, CUB and LCCL domain containing 2)
- EIF1 (eukaryotic translation initiation factor 1)
- CDKL5 (cyclin dependent kinase like 5)
- THSD4 (thrombospondin type 1 domain containing 4)
- EFNA5 (ephrin A5)
- RPLP2 (ribosomal protein lateral stalk subunit P2)
- WSB1 (WD repeat and SOCS box containing 1)
- HLA-B (major histocompatibility complex, class I, B)
- ST6GAL2 (ST6 beta-galactoside alpha-2,6-sialyltransferase 2)
- CCDC88A (coiled-coil and HOOK domain protein 88A)
- KANK1 (KN motif and ankyrin repeat domains 1)
- CEMIP (cell migration inducing hyaluronidase 1)
- PRG2 (proteoglycan 2, pro eosinophil major basic protein)
- NRP1 (neuropilin 1)
- RIGI (RNA sensor RIG-I)
- RPL32 (ribosomal protein L32)
- RPS13 (ribosomal protein S13)
- RANBP17 (RAN binding protein 17)
- RPS16 (ribosomal protein S16)
- PBX1 (PBX homeobox 1)
- IFI6 (interferon alpha inducible protein 6)
- AKR1C2 (aldo-keto reductase family 1 member C2)
- CSGALNACT1 (chondroitin sulfate N-acetylgalactosaminyltransferase 1)
- TCIM (transcriptional and immune response regulator)
- RAB10 (RAB10, member RAS oncogene family)
- SLCO1B3-SLCO1B7 (SLCO1B3-SLCO1B7 readthrough)
- FYB1 (FYN binding protein 1)
- TCF12 (transcription factor 12)
- TPM1 (tropomyosin 1)
- INTS6 (integrator complex subunit 6)
- HERC4 (HECT and RLD domain containing E3 ubiquitin protein ligase 4)
- PDE7B (phosphodiesterase 7B)
- RPL35A (ribosomal protein L35a)
- GCC2 (GRIP and coiled-coil domain containing 2)
- GABRB3 (gamma-aminobutyric acid type A receptor subunit beta3)
- FOXP1 (forkhead box P1)
- RPS5 (ribosomal protein S5)
- PFN1 (profilin 1)
- ERN1 (endoplasmic reticulum to nucleus signaling 1)
- PON2 (paraoxonase 2)
- PDE10A (phosphodiesterase 10A)
- GOLGB1 (golgin B1)
- EIF5B (eukaryotic translation initiation factor 5B)
- STARD13 (StAR related lipid transfer domain containing 13)
- BTG1 (BTG anti-proliferation factor 1)
